Set: Carmustine-16 mg/kg in Corn Oil-Rat-Liver-5d
Species: Rattus norvegicus
Database: Enrichr library DrugMatrix
Set type: genes differentially expressed in rat or human cells and tissues after a compound
Resource: https://ntp.niehs.nih.gov/drugmatrix/

Up-regulated or higher (320):
Orm1, S100a16, Tagln2, Bzw1, Etf1, Proc, Hspb8, Pemt, Gabarap, Dnpep, Nsa2, Cyp17a1, HIST1H4B, Nfe2l2, Shfl, Plin3, Nherf1, C8b, Plpp2, Use1, Cfl1, Mrps12, Ndfip1, Sult1b1, Yipf5,
Plaat3, C3, Fam162a, Sec11a, Ube2b, Nudt21, Glul, Camk1, Pawr, Acta2, Cdc42, Sult1e1, Selenop, Ciapin1, Psma6, Mrfap1, Cycs, RT1-Da, Pgap6, Epb41l5, LOC100912041, Wfdc2, C9, Mat1a, Copb2,
Arf4, Itm2c, Wsb2, Fkbp11, Rpl18, Cops9, Eif4a1, Npm1, Col4a1, Psmb9, Uox, Serf2, Pah, Rpl10, Mpc1, Rpl10a, Cdh17, Sdcbp, Hsd3b7, Nek6, Bcas2, Nme2, Ubl3, Tm4sf4, Pacc1,
Abcc3, Ccl6, Myadm, Selenow, Hprt1, Dynll2, Gpnmb, Wbp2, Cr1l, Cpb2, Higd1a, Mmp15, Hp, Ca8, Ebpl, Apoa1, Cdkn1a, Sult1a1, Txn1, Ivns1abp, Fkbp1a, Mfge8, Ephx1, Rack1, Abcb11,
Id1, Sds, Rps10, Rarres2, C1qb, Serpina10, Bsg, Rps11, Pnp, Mrps5, Fam98a, Nipsnap3a, Eif3g, Minpp1, Rnf10, Snx5, Grpel1, Cideb, Asic3, Tubb4b, Cnn3, Retreg1, Nit1, Ipo7, Rps20,
Serpina3n, Cxadr, Pla1a, Selenof, Mpnd, Dusp3, Bri3, Pttg1ip, Lcat, Pgrmc1, Ccng1, Rbm25l1, Pdlim1, Cd63, Sparc, Atp6v1f, Pnpla2, Herpud1, Eif2s1, Hnrnpk, Nedd8, Lyve1, Trir, Slc25a10, Igfbp2,
Rpl6, Ube2z, Nrbp2, Cyp2e1, Tmed2, Atp1b1, Phlda3, G3bp2, Cox19, Rraga, Rhog, Vdac3, Olig1, Stat3, Pcolce, Btf3, Vtn, Spp2, Vdac2, Rhoa, Psme1, Arf5, Rab11a, Ptgr1, Urah,
Guk1, Timm17a, Gdi2, Perp, C1qc, Myh9, Cyp2c22, Itpa, Tsku, Emc3, Gnb1, Pgam1, Cela1, Fkbp5, Ppm1a, Gda, Akr1a1, Lcn2, Itih3, Psmb10, Atp6v1c1, Cd276, Ndufa5, Nudt4, Vps29,
RGD1563521, Dctpp1, Hmox1, Dpp4, F5, Clu, Iah1, Timm8a1, Mif, Pdia5, Tprg1l, Npc2, Abhd8, Lgals3, Cstb, Prdx2, Slc2a2, Anp32a, Cdh1, A2m, Pxmp4, Taldo1, Tceal9, Lamp2, Btg2,
RGD1564906, Calm2, Ctsl, Cfi, Pkdcc, Tmem50a, Gusb, Rpl23, Psma4, Mst1, Cd74, Eif4ebp1, Tat, Rpl39, Ppp2ca, Tmem176a, Mal2, Slc40a1, Tjp2, Cldn3, Ppp1ca, Prdx4, Lurap1l, Eif4e2, Tspan12,
Ube2g2, Ssr2, Tbca, Tcp1, Mrpl17, Skap2, Akr7a3, Cp, Ei24, Snw1, Ninj1, Srxn1, Psmb3, Acsl4, Psme2, Gstt3, Ugt2b15, Mgmt, Sub1, Ywhah, Atp5f1d, Enc1, Aif1, Dnaja2, Timm23,
Rps6, Trim28, Adss2, Hspa8, Rab6a, Tpt1, Lgals3bp, Dcn, Hmgn1, Polr2i, Atp5mc3, Epcam, Tnfrsf12a, Plau, Sptbn1, C4bpa, Gstm1, Gsta3, Vim, Cox7a2l, Cyp7a1, Dsp, Tram1, Cdv3l1, Tpm4, Cth,
Itih4, Ccs, C5h1orf50, Ap2m1, Puf60, Stap2, Rnaset2, Cib1, Atp5pb, Rnf112, Slc25a3, Serping1, Lsr, Fmo5, Tuba1b, Rhoc, Col18a1, Vps25, Pold4

Down-regulated or lower (280):
Aadac, Aadat, Abat, Abcc6, Acaa2, Acadm, Acads, Acadvl, Acat1, Acly, Acox1, Acp2, Acsl1, Acss2, Adh1c, Adhfe1, Adipor2, Adora3, Adtrp, Ahcy, Akap4, Akr1c14, Akr1d1, Alad, Alas2,
Alb, Aldh6a1, Amacr, Ang, Anxa1, Aox1, Apcs, Apoa2, Apoa5, Apoc1, Arap1, Arhgef19, Atf3, Atp5f1a, Atp5mc1, Atp5mc2, Azgp1, Baat, Banf1, Bckdhb, Bet1, Bkgd, Bmal1, Bola1, Ca3,
Ca5a, Cbs, Cd14, Cd302, Cdip1, Cdo1, Ces1c, Ces1e, Chpt1, Chst10, Cisd1, Clpx, Cmbl, Cops4, Cpeb4, Cpq, Creg1, Creld2, Crot, Csad, Ctdsp1, Cxcl12, Cxxc5, Cyb5a, Cyp1a2,
Cyp2a2, Cyp2c11, Cyp2c6, Cyp3a23-3a1, Dcxr, Ddc, Decr1, Depp1, Dgat2, Dhrs3, Dhtkd1, Dio1, Dnase1l3, Dpyd, Ebp, Echdc1, Echdc2, Eci3, Ehhadh, Eif4g2, Emc2, Enpep, Ephx2, Esd, Etfb,
F10, Fabp1, Fads1, Fads2, Fah, Fasn, Fbp1, Fcna, Fetub, Fgb, Fmo1, Ftcd, Furin, G0s2, G6pc1, Gadd45a, Gamt, Gbe1, Gc, Gck, Gckr, Gjb1, Gk, Glod5, Glyatl2,
Gnmt, Gnpnat1, Grhpr, Gucy1b2, Haao, Hacl1, Hadh, Hadhb, Hal, Hao2, Hmga2, Hnrnpm, Hrg, Hsd17b2, Hsd17b6, HSD3B, Hspa5, Ibsp, Icam1, Idi1, Ier2, Inhbe, Insig2, Isca2, Ivd,
Kank1, Khk, Kmo, Kynu, Lamtor2, Ldha, Ldhal1, Lipc, Lman1, LOC120101643, LOC366772, Lrp1, Lrpprc, Lypla1, Macrod1, Maob, Map2k5, Marchf6, Me1, Mgst1, Mrpl15, Mrpl28, Mrps35, Msmo1, Msrb1,
Mtarc1, Mtarc2, Mvd, Ndufv2, Nipsnap1, Nit2, Nlgn2, Nptxr, Nr1h4, Nrep, Nsdhl, Osgin1, Otc, Papss2, Pdia4, Pecr, Pgk1, Pgrmc2, Phb2, Pigr, Pklr, Plg, Plpp3, Pmvk, Pnrc1,
Pon1, Popdc2, Ppa1, Ppif, Ppp1r3c, Prg2, Prodh2, Prph, Prpsap2, Psma5, Psmb4, Psmb7, Psmd11, Psmg1, Pts, Pxmp2, Rbm10, Rbp1, Rcbtb2, Reep6, Retsat, RGD1561181, RGD1565157, RGD1565889, Rida,
Rnase4, Rpl12, Rpl32, Rps15, Rps17, Rps3a, S100a9, Samm50, Sar1b, Sc5d, Scp2, Sdf2l1, Sdhb, Sdhd, Serp1, Serpina3c, Serpina3m, Sert1, Sigmar1, Slc10a1, Slc19a2, Slc22a7, Slc37a4, Slc39a8, Slc6a13,
Slco1a1, Slco2b1, Smad5, Smpd1, Snrnp25, Srd5a1, Ssna1, Stac3, Stard10, Stt3b, SULT1C1, Sult2a1, Tacr1, Tmcc2, Tmed7, Tmem14c, Tmem150a, Tmem256, Tmem97, Tsc22d1, Tst, Ugdh, Ugp2, UGT1A6, Vegfa,
Vkorc1, Xpo7, Zfp36, Zfp36l1, Znrf1
